BRD-K63068307_ZSTK-474_HT29_24_h_3.33_um
Homo sapiens, Harmonizome dataset LINCS L1000 CMAP Signatures of Differentially Expressed Genes for Small Molecules

Set type: small molecule perturbation
Association: gene-small molecule associations by differential expression of gene following small molecule perturbation
Measurement: gene expression by L1000 assay

Increased expression (78):
TOX3, MAGED1, ERBB3, LOC100272216, E2F2, SERF2, SPATA20, CRISP3, RNF128, FAM13A, SLC12A2, SORL1, DYNLT3, FOXO4, NUDCD3, BAZ2B, TRIM2, MAPKAPK2, MVP, MBNL2, CDK19, DARS1, MTSS1, ADIRF, ATP9A,
SPINK1, MYO6, ECHDC2, AZGP1, S100P, TSPAN8, GSN, ZMYND8, TIMP1, ISG15, CFTR, TRAPPC6A, ACSL5, ARHGAP29, GOLGA8B, RNASE1, KRT19, QPCT, MTUS1, CHN2, PGK1, SEL1L3, CEACAM6, PLCB4, LGALS3,
TSPAN13, IFI6, ERBB2, TACSTD2, EEF1A2, IFI27, RAP1GAP, APOD, GALC, VAT1, POF1B, LY75, COL9A3, NIPSNAP1, KRT20, 1060P11.3, TXNIP, ZNF91, PSD3, NPDC1, MAF, GOLGA8A, MAPK13, NT5E, CTSH,
PCMTD2, SCNN1A, CALCOCO1

Decreased expression (41):
SLIT2, BIRC5, FOSL1, FGFBP1, CDK1, HLA-DQA1, CHI3L1, NID1, LTF, EFEMP1, CSRP2, AURKA, TBL1X, CCNA2, SPRR1A, TNC, COL5A1, SERPINB3, TMEM158, HMGCS1, BAG2, SALL1, CD2, TIMM9, PPAT,
FABP5, CHEK2, CADM1, IDO1, EVL, PSAT1, CDC20, KRT5, UBE2C, HPRT1, CA2, SLPI, FST, CCNF, MYLK, CLU
